# convolamine-2771

Organism: Homo sapiens
Source: Harmonizome dataset CMAP Signatures of Differentially Expressed Genes for Small Molecules
Set type: small molecule perturbation
Association: gene-small molecule associations by differential expression of gene following small molecule perturbation
Measurement: gene expression by microarray

Increased expression (100):
- FCF1 (FCF1 rRNA-processing protein)
- WDR55 (WD repeat domain 55)
- PLAU (plasminogen activator, urokinase)
- DDR1-DT (DDR1 divergent transcript)
- IL11 (interleukin 11)
- FTCD (formimidoyltransferase cyclodeaminase)
- MAP3K9 (mitogen-activated protein kinase kinase kinase 9)
- GRAMD1C (GRAM domain containing 1C)
- SIDT2 (SID1 transmembrane family member 2)
- H4C5 (H4 clustered histone 5)
- CACNA2D1 (calcium voltage-gated channel auxiliary subunit alpha2delta 1)
- HIRA (histone cell cycle regulator)
- PRMT2 (protein arginine methyltransferase 2)
- ZFP36L2 (ZFP36 like 2 zinc finger CCCH-type)
- NPY1R (neuropeptide Y receptor Y1)
- SHOX2 (SHOX homeobox 2)
- ZCCHC14 (zinc finger CCHC-type containing 14)
- NEK9 (NIMA related kinase 9)
- SLC5A5 (solute carrier family 5 member 5)
- HAP1 (huntingtin associated protein 1)
- SUN1 (Sad1 and UNC84 domain containing 1)
- ACAA2 (acetyl-CoA acyltransferase 2)
- H1-3 (H1.3 linker histone, cluster member)
- SLC9A8 (solute carrier family 9 member A8)
- STMN1 (stathmin 1)
- BAX (BCL2 associated X, apoptosis regulator)
- ARHGEF12 (Rho guanine nucleotide exchange factor 12)
- LOC202181
- ARHGEF17 (Rho guanine nucleotide exchange factor 17)
- DCAF7 (DDB1 and CUL4 associated factor 7)
- ASPH (aspartate beta-hydroxylase)
- PHTF2 (putative homeodomain transcription factor 2)
- MBTD1 (mbt domain containing 1)
- KLHL22 (kelch like family member 22)
- TTLL4 (tubulin tyrosine ligase like 4)
- HLA-DMA (major histocompatibility complex, class II, DM alpha)
- SOS2 (SOS Ras/Rho guanine nucleotide exchange factor 2)
- RAB35 (RAB35, member RAS oncogene family)
- ZFP64 (ZFP64 zinc finger protein)
- BMP10 (bone morphogenetic protein 10)
- OR2B6 (olfactory receptor family 2 subfamily B member 6)
- ABI2 (abl interactor 2)
- EOGT (EGF domain specific O-linked N-acetylglucosamine transferase)
- EML2 (EMAP like 2)
- MAP4K2 (mitogen-activated protein kinase kinase kinase kinase 2)
- PPFIA3 (PPFI scaffold protein A3)
- MAP2K5 (mitogen-activated protein kinase kinase 5)
- IDS (iduronate 2-sulfatase)
- ABCA7 (ATP binding cassette subfamily A member 7)
- CACNG1 (calcium voltage-gated channel auxiliary subunit gamma 1)
- DLGAP4 (DLG associated protein 4)
- CDC42 (cell division cycle 42)
- TMEM45A (transmembrane protein 45A)
- LTBP4 (latent transforming growth factor beta binding protein 4)
- EMSY (EMSY transcriptional repressor, BRCA2 interacting)
- SNRK (SNF related kinase)
- PPM1F (protein phosphatase, Mg2+/Mn2+ dependent 1F)
- LMAN1 (lectin, mannose binding 1)
- H3C2 (H3 clustered histone 2)
- TRIM36 (tripartite motif containing 36)
- ATF7IP (activating transcription factor 7 interacting protein)
- EGLN3 (egl-9 family hypoxia inducible factor 3)
- SPTAN1 (spectrin alpha, non-erythrocytic 1)
- RAB40C (RAB40C, member RAS oncogene family)
- VPS37A (VPS37A subunit of ESCRT-I)
- PDE3B (phosphodiesterase 3B)
- FADS2 (fatty acid desaturase 2)
- MR1 (major histocompatibility complex, class I-related)
- PDLIM7 (PDZ and LIM domain 7)
- NR4A1 (nuclear receptor subfamily 4 group A member 1)
- PMS2P2 (PMS1 homolog 2, mismatch repair system component pseudogene 2)
- DTNA (dystrobrevin alpha)
- TYRO3 (TYRO3 protein tyrosine kinase)
- PDCD4 (programmed cell death 4)
- THAP9 (THAP domain containing 9)
- VEGFA (vascular endothelial growth factor A)
- SCAI (suppressor of cancer cell invasion)
- ZBTB6 (zinc finger and BTB domain containing 6)
- NHERF2 (NHERF family PDZ scaffold protein 2)
- BPHL (biphenyl hydrolase like)
- ACVR1B (activin A receptor type 1B)
- DIS3 (DIS3 exosome endoribonuclease and 3'-5' exoribonuclease)
- TNFRSF11A (TNF receptor superfamily member 11a)
- SH3GL3 (SH3 domain containing GRB2 like 3, endophilin A3)
- KAZN (kazrin, periplakin interacting protein)
- SMAD5 (SMAD family member 5)
- ZDHHC14 (zDHHC palmitoyltransferase 14)
- AP1S1 (adaptor related protein complex 1 subunit sigma 1)
- DMXL2 (Dmx like 2)
- ALOX12P2 (arachidonate 12-lipoxygenase pseudogene 2)
- TAF1 (TATA-box binding protein associated factor 1)
- RNMT (RNA guanine-7 methyltransferase)
- SHANK2 (SH3 and multiple ankyrin repeat domains 2)
- AKAP8L (A-kinase anchoring protein 8 like)
- ANKRD12 (ankyrin repeat domain 12)
- E2F4 (E2F transcription factor 4)
- LMNB1 (lamin B1)
- PIP5K1A (phosphatidylinositol-4-phosphate 5-kinase type 1 alpha)
- KHK (ketohexokinase)
- NF2 (NF2, moesin-ezrin-radixin like (MERLIN) tumor suppressor)

Decreased expression (95):
A1CF ACTL8 AHDC1 AKR1B1 ALDOC AMPD1 ARMCX2 ASIC3 ATP6V0A4 B3GNT3 BCL9 BTF3P12 C19orf73 CA5BP1 CAMK1 CD53 CIDEB CORT CPPED1 CRELD1 CTC1 CYP27B1 DIXDC1 DNMT3A DSCAM
DUSP13B DVL1 FAM76A FGD1 FGL1 FLJ11710 FSTL3 GABRB2 GFI1 GIT1 HLA-J HOXA4 HOXC11 HOXC5 IL12RB1 IL4R KAZALD1 KCNN2 KDM5C KEL KLK5 KRI1 KRT13 LARP6 LRRC61
MAB21L4 MAP3K2 MEFV MGC12488 MITF MMP15 MMP2 NCALD NFKBIL1 NOL10 NPFFR1 ODAD2 ONECUT2 PGR PHEX PIP5K1C PLCD1 PTPRU RIN2 RNASEL RNF126P1 RPAP1 S100A2 SECTM1 SEMA4D
SERPINF1 SETD1A SLC22A14 SPON2 STK16 STXBP2 TCP10L3 TEAD3 TESC TNFSF9 TNS2 TTLL1 TUBG2 USP20 XYLT2 ZBTB22 ZBTB48 ZC3H3 ZNF639 ZSCAN31
